Gene list: Insufficiency etiology primary ovarian novel, PMC7033037 (Table2)
Species: Homo sapiens
Database: Enrichr library Table Mining of CRISPR Studies
Study: PMC7033037
Set type: hits from tables of published CRISPR screens

Genes (16):
ATG7 ATG9A BMPR2 BNC1 BRCA2 FANCM GJA4 KHDRBS1 MRPS22 MSH4 MSH5 POLR2C POLR3H SPIDR TP63 WDR62
